Gene set: Pentobarbital-70 mg/kg in Water-Rat-Liver-3d
Species: Rattus norvegicus
Database: Enrichr library DrugMatrix
Set type: genes differentially expressed in rat or human cells and tissues after a compound
Resource: https://ntp.niehs.nih.gov/drugmatrix/

Up-regulated or higher (319):
A2m, Aadac, Abcc2, Abcc6, Abhd2, Acsl4, Adh1c, Adh4, Adhfe1, Adi1, Adora3, Agxt2, Ak2, Ak3, Akap4, Akr1d1, Akr7a3, Alb, Aldh3a2, Aldh6a1, Amacr, Ang, Ankrd46, Ap2m1, Apcs,
Apoa1, Apoc1, Asxl1, Atp5f1a, Atp5f1d, Atp5mc3, Azgp1, Banf1, Bcl7c, Bri3, C13h1orf115, C1qbp, C2, C4bpa, C4bpb, C9, Calm2, Calm3, Capn15, Cars1, Cavin3, Ccdc43, Cd74, Cdip1, Cdo1,
Cdv3l1, Cept1, Cert1, Ces1c, CES5, Cfi, Cfl1, Cideb, Cldn3, Clp1, Clu, Clybl, Cnpy3, Copa, Copb2, Cox5a, Cp, Cpb2, Cpne8, Cr1l, Cs, Cxcl12, Cxcl9, Cyp2c6, Cyp2e1,
Cyp3a23-3a1, Cyp4f6, Dapk1, Ddc, Ddx6, Decr1, Depp1, Dhrs1, Dhrs3, Dmac1, Dstn, Dusp2, Ebpl, Eci3, Eef2, Egfr, Ei24, Eif3g, Eif5b-ps1, Ephx1, Eps8l2, Erlin1, Ethe1, Faap24, Fabp7,
Fads1, Fads2, Fahd1, Fam120a, Fbxw5, Fetub, Fgb, Fh, Fmo5, Fndc3a, Ftcd, Fth1, Furin, G6pc1, Galnt11, Gamt, Gc, Ghdc, Gjb1, Gk, Glod5, Gne, Gnpat, Golm1, Grhpr,
Gsta2, Gstm1, Gsta3, Gstt3, Gtf2h5, Hao2, Havcr1, Hectd1, Herpud1, Hexa, Hnrnpk, Hnrnpm, Hp1bp3, Hpn, Hsd17b2, Iars1, Ibsp, Id3, Ilk, Inhbe, Itih3, Jade1, Jup, Kat2b, Katnbl1, Kcna2,
Klkb1, Kmo, Kmt2b, Lcat, Ldhal1, Lhpp, Lipc, LOC366772, Lrpprc, Lsm5, Lsm8, Luc7l2, Maob, Mat2b, Mgat1, Mgat4b, Mpst, Mrfap1, Mrpl9, Mrps31, Mrps5, Msrb1, Mtarc2, Mtus1, Nbn,
Ndufa3, Ndufb11, Ndufb7, Ndufs7, Nedd4, Nfe2l2, Nfib, Nfyb, Nipsnap3a, Nit1, Nlgn2, Nlrp6, Nnt, Nop53, Npc2, Npm1, Nptxr, Nr1h4, Nrep, Nt5e, Nupr1, Osbpl9, Osgin1, Pabir1, Papss1,
Pbld1, Pcmtd2, Pecr, Perp, Pex13, Pex19, Pgap2, Pgap6, Pgk1, Pklr, Pkp2, Plbd2, Pld2, Plg, Plpp3, Ppdpf, Ppm1f, Ppp1cb, Ppp2r1b, Prkd3, Proc, Prph, Psmd2, Psmd6, Psme1,
Psme4, Ptgr1, Ptpn21, Pxmp2, Rab11a, Rai14, Ralbp1, Rbm8a, Rbp1, Reep6, Reln, Retsat, RGD1564906, RGD1565889, Rida, Rmnd5a, Rnase4, Rnasek, Rnaset2, Rnf128, Rnf19a, Rpl10, Rpl23, Rpl6, Rps19,
Rps3a, Rpsa, Rrp7a, Rufy3, Sars1, Scn4a, Sdc2, Sdf4, Sdhd, Selenbp1, Serpina10, Serpina11, Serpina3c, Serpina3m, Serpind1, Serpini2, Sft2d1, Shmt2, Slc10a1, Slc22a18, Slc25a30, Slc27a2, Slc38a4, Slpi, Smad5,
Smpd1, Snx5, Spp2, Sptbn1, Srd5a1, Srp72, Ssx2ip, Stac3, Stard10, Stradb, Stt3b, Sub1, SULT1C1, Sult1e1, Sult2a1, Tcp1, Thada, Tmbim6, Tmcc2, Tmed9, Tmem14c, Tmem167b, Tmt1a, Tram1, Trap1,
Tsen34, Tspan12, Ube2b, Ubr7, Ugp2, Ugt2b15, Upb1, Uqcrc2, Urah, Vdac2, Vegfa, Vkorc1, Vps51, Vtn, Wbp2, Xpo7, Xylb, Yipf1

Down-regulated or lower (281):
Txn1, Inmt, Cops6, Acta2, Hacl1, Timm13, Chka, Gckr, HSD3B, Esd, Rpl39, Ehhadh, Chrac1, Nudt4, Ctss, Bsg, Atp5po, Ran, Hprt1, Usp18, Psma2, Insig2, Haao, Acaa2, Eef1b2,
Eif4a1, Orm1, Mal2, Anapc11, Dnase1l3, Gadd45a, Slc25a25, Atp5mc1, Pah, Psmb7, Lrp1, Atp1b1, Sparc, Necap1, Idi1, Fasn, Fkbp11, Gnpnat1, Comt, Mrps33, Gnmt, Srsf5, Isyna1, Tpt1, Crem,
Atp6v0b, Iah1, Parp16, Atp5f1c, Wfdc2, Cadps2, Abcb11, Slc19a2, Mgst1, Tyrobp, Zfp36l1, Pemt, Pccb, Sod1, Lamtor1, Scoc, Rps17, Smim14, Map2k5, Sar1b, Etf1, Uqcc2, Scp2, Prodh2, Rpl12,
Aif1, Selenof, Uqcrh, Igfbp3, Atp5mf, Cyp2c11, Sc5d, Mbl1, Ahcy, Pmvk, Degs1, Chmp5, Aox1, Vmp1, Tmed7, Mrpl32, Ppa1, Rpl10a, Psmb3, Desi2, Tmpo, Eif2s1, Hspe1, Bckdhb, Hsd17b6,
Pigr, Creg1, Mvd, Mrpl17, Sdhb, Ivd, C18h18orf32, Adtrp, G0s2, Pttg1ip, Mtarc1, Serp1, Serpina3n, Nr1h3, RGD1565157, Ephx2, Lgals8, Apoa2, Pdia3, Oas1k, Pnp, Gck, Hikeshi, Sec22b, Slc37a4,
LOC120101643, Ppp1r3c, Dnajc3, Tmem223, Tmed10, Mif, Hspb8, Ubl3, Fcna, Rps10, Cyp3a18, Rps11, Cbs, Trappc2l, Tat, Mgmt, Sds, Mat1a, Psmc2, Rdh7, Ccl6, Khk, Cpeb4, Ubl4a, Dpyd,
Plac8, Rps6, Gys2, Pfkfb1, Hp, Rarres2, Use1, Mrpl41, Eif5, Bmal1, Cisd1, Ldha, Mvk, Slc16a1, Mpc1, Hrg, Mrps35, Sephs2, Tmem126a, Dhtkd1, Selenop, Emc2, Rdh11, Rps15, Pon1,
Fabp1, Akr1c14, Cd1d1, Cth, Nipsnap1, Rnf8, Rps20, Ca3, Apoe, Baat, Nedd8, Clpx, Rbbp7, Dus1l, Prodh1, Dnajc15, Fbxo9, Acox2, St3gal6, Hypk, Tsc22d1, C1qa, Cpn1, Tsku, Arl2bp,
Psma6, Psmb10, Cox7a2l, Btg2, Pnrc1, Canx, Zfp36, Cyp1a2, Minpp1, Tmem97, Kynu, Orc4, Txndc15, Pdia5, Sdf2l1, Ppp1r14a, Fahd2a, Creld2, Acadvl, Cisd3, Tacr1, Dpys, Cnot10, Tfrc, Pdia4,
Isca2, Hspa8, Tgoln2, Ube2l6, Vps29, Sqor, Tpst2, Ndufb8, Cyb5a, Tst, Puf60, Cyp2c22, Apoa5, Spcs3, Erp29, Rpl32, Sumo3, Tubb5, Macrod1, Bkgd, LOC302085, Pck1, Mrpl42, Itm2c, Phb2,
Tmem256, Farsb, Dcxr, Uox, Cd302, Popdc2, Pold4, Sult1a1, Prdx1, Tmem176a, Cmbl, Tmed2, Uxt, Akr1a1, Cops9, Psmd13, Cycs, Tubb4b, Tbca, Slco2b1, Agpat2, Acadl, C1qb, Avpr1a, Tmem205,
Mogs, C1qc, Usp8, Sod2, Ndufb5, Acly
